CRCGN016_MCF10A.WT.HP_24H:K08
Homo sapiens, Harmonizome dataset Carcinogenome Chemical Perturbation Carcinogenicity Signatures

trichostatin-a 3.33 um perturbation at 24 h in MCF10A.WT.HP (Carcinogenome)

Set type: small molecule perturbation
Association: gene-small molecule perturbation associations by differential expression of gene following small molecule perturbation
Measurement: gene expression by L1000 assay

Increased expression (1000):
RAP1GAP HMOX1 FOXO4 PLA2G15 WFS1 DNM1 ALDOC ST3GAL5 RMC1 PHKG2 GAA CDPF1 NOSIP STXBP1 KLHL21 PTPN1 FGFR4 INSIG1 H2BC21 KCTD5 CDKN1C DNAJB1 STAT3 TMEM50A IGFBP3
YIPF1 GET1 DNAJB2 RBKS ALAS1 TCFL5 CASP9 PRAF2 GNAI2 SKIC2 VPS8 DYRK3 OCEL1 ABCF3 POLD4 FOS COMP NPC1 TIMP2 ANO10 MCOLN1 CEMIP2 NUCB2 WDR19 GABARAPL2
VAT1 TUBB4A HDAC5 VPS11 APBB3 GOLGA7 FIG4 IGF2R TBC1D10C TCTN1 UBE4A SDF2 AAMDC RAB4B GMCL1 SSBP2 STAT1 MARCHF2 ARFIP2 DFFA PIK3R3 ACLY STX1A MAOB HMG20B
SLC25A44 TUBB2B CSRNP2 FAM117A CARMIL1 TTLL1 HINFP MAST3 SQSTM1 CYB5R1 NQO2 ZNF586 ASMTL SEPHS2 ASAP3 CTSA ROGDI PDE6D RING1 GALNS SPSB3 NIT1 SERPINE1 CDK5 CALCOCO1
FYN MYL9 CCDC28A KPTN CADM1 PGPEP1 GNG7 CYB5R5 TM7SF2 ID2 WIPI1 GCC1 RTF2 PLD3 BNIP3L IFI6 ATG2A ABCA7 ADGRL1 SETD3 HECTD3 SYNGR3 CLEC16A IDUA ABCB6
RRAGC USP20 STX5 NFIL3 ISG15 PEPD TEX2 NFS1 CIB2 MAP1LC3B ACAD8 FAM50A GOLGB1 TESK2 TRIM62 H2AC6 MMP1 LCMT1 RBBP5 LDHC NME7 SNAP29 SPAG4 PBXIP1 PHC1
LIN37 EFHC1 RASL11B MOSPD3 CCDC92 IRF7 P3H1 GDI1 SNIP1 SENP2 ASB6 RRAGD LGMN MYLK GTF2B CYB5R3 AKR7A2 BPHL TKTL1 DHX40 HSPA1B HADHB TRIM52 ZNF331 MSH5
RUNX3 PWWP3A CATSPER2 PI4KA NME5 KCTD13 SDC3 RAB3A SLC25A4 PGAP6 NIPSNAP1 LRPAP1 KIF3B TPST2 PSMD2 GRN PPP2R5B POLG2 APLP1 DHRS2 SLC8B1 PPFIA3 KLHL26 IZUMO4 SLC22A17
CDIPT LIN7B MGST3 SLC2A6 CTSF CLTCL1 CDK5RAP3 ACAD10 DZANK1 ZW10 RRAS HABP4 ATP1B1 KIF5C CHMP2A FAH PLEKHO2 MAP3K3 NXPH4 IFT81 CALU RTN2 HSPA1A TSC2 MTOR
SLC25A20 TUBG2 SMPD1 TOR1B SIK2 PEG10 PIEZO2 KDM5A YJU2B TMEM59 PIGT RNASE7 CLBA1 TBC1D17 ABHD6 EXTL2 MAN2B1 OSBPL9 NDRG4 ACTR5 GAL3ST4 RRAGA HCFC1R1 WASHC5 ZC2HC1A
VIPAS39 HLTF EPB41L2 CRK AGBL5 KIAA0513 MAN2B2 ENAH TRIM23 ABCG1 ATG4B GNS FDFT1 SMYD3 SCPEP1 RIOK3 SGCE IFT52 RAD17 YIPF3 MARK4 SSR3 CYP17A1 KIFAP3 MEGF8
KIAA0319L WIPF2 HSD3B2 WHRN FCHO1 GALNT10 CALCOCO2 BBS9 UBXN7 TSNAXIP1 MAN1A1 SMARCD3 ATMIN RPS6KC1 CRYZL1 YPEL5 RAB6B MAGEB2 CHMP1B PPOX TMUB2 LZTR1 STX7 RER1 SERPINI1
COG4 BBLN VAMP7 FAM8A1 FYB1 TRIM45 POP5 BSDC1 FRAT1 CFAP44 AHCYL1 WDR47 POLR2J3 PAIP2B GPR137B BBOF1 RUBCN GNB5 LSM14B ARSA KLHDC10 CBX7 FBXO2 WHR1 SRP14
SAP25 PRSS23 RABAC1 ALDH6A1 UBE2L6 HPS5 PFKFB2 VKORC1 EPHX1 TK2 TNFSF9 ADRA2C ULK1 OSBP LSR IFT27 DKKL1 NCALD CETN2 PINK1 MTMR14 STIMATE SMARCA1 NDRG3 RASA4
HERPUD1 FXYD7 NUCB1 ZNF304 GADD45B RSU1 ZNF671 SIN3B ARL17B PACS2 ALAD STX2 TECPR2 CCS CRELD1 IFT88 NRDC RNF31 NME3 CLCN6 PPP1R2 COG2 PHF1 ERI3 INSR
EPPK1 PALM H1-2 SNAI1 GCDH S100PBP HBA1 METRN INHA DHX16 EP300 UBN1 ATP1B2 MAPK3 LOC124900388 RAB26 JUND TMEM127 GPX4 UAP1L1 RNF34 HDAC3 PUS3 TNRC6B RNF103
STX12 CD55 SEPTIN6 SH3BP5 MAPK8IP2 TLR7 SEMA3A ARHGEF18 RASGRP2 CHKA TTLL3 ABCC10 SNAP25 EIF2D CMTR1 ZCCHC24 SLC30A9 DIABLO RNF11 TSHZ2 DMAP1 PIK3R4 RABGEF1 DGAT1 SPATA2L
BPGM HERC1 AQP5 APBB1 ARL3 TTBK2 CEP104 IFT20 HEBP1 ZNF277 CDK19 RNF114 EFNA3 WIPI2 BBS1 IDH1 DDX24 CCNA1 HMGCL ZNF224 MED8 TMEM53 H2AC25 MACO1 SALL2
PIGK KIAA0040 JARID2 EIF4A2 MAPRE3 SIPA1 KATNIP MARCHF3 SERPINA5 HAGH SARAF SYNDIG1 MMUT WDR7 HECTD4 GLO1 NSF TRIB2 SLC38A12 GSTM4 ZNRD2 TIMM10B DNAL4 KLHL24 SEC22B
MMP24OS TMCO1 TRAFD1 DNAJC4 ATF3 ZSCAN32 TEX14 EMC3 PHF20L1 GALT PLA2G6 LMAN2L SLC7A7 P4HA2 FDXR MIDEAS DDTL SOX4 CEPT1 SMIM29 HEATR6 RAB11FIP1 SLC26A6 TSC1 TRIT1
TUSC2 SPINK2 HOMER2 DMPK MPPE1 MTCH1 OTUD3 GNAZ SYP DNAH3 CHGB SURF1 ZKSCAN5 HSD17B8 SYN1 PTTG1IP GSTA3 NDUFB5 LMF1 CDK11A DOK7 PSENEN VSIG2 ALDH2 CHGA
NTRK1 SNED1 PAFAH1B3 MRNIP PDK2 CCL3L3 LPO MED13L SLC7A9 TMEM35A CUTA SEMA4F PRKAR2B PCBP3 IFT38 MFN1 AGER CEP131 PLPPR2 PCMT1 ACD KDM6B FGFR1 ZNF394 FARP2
SGSM3 TRIM37 HPCAL4 C2CD3 SEMA3G MARF1 SPAG9 MSX1 CHI3L2 ZDHHC7 ITM2C TRIM36 VASH1 ZCWPW1 SAMM50 DAB2 BICRA ELOB FGF9 NAPSA GNA12 IRF9 APPL2 UNC5B SPG11
FAT1 TMEM59L ZFP36 CANT1 SREBF1 PZP MLF1 WDR45B GPATCH8 ARFGAP3 DLGAP4 KYAT1 TBC1D19 PPP6R1 BNIP3 UNKL MKS1 BBS4 NAA11 ELOVL5 NAIP SYF2 ACO1 PIP5K1C ABHD8
PPP1R11 MXD4 GLRX TAF1C OBP2A HSPA12A ZNF548 CTNNBIP1 GCC2 MAPRE2 NELFE NDNF NDRG1 PCYOX1L ROBO3 CYP21A2 COX7A2L CEP72 COPB2 VAV1 NPTXR TXNRD1 NDUFV1 DLGAP3 TP53BP1
PNMA8A PMP22 C6orf89 COMMD9 ABCD3 CD3E GABARAPL1 SNAP23 ZNF281 LTA4H RNF5 WDR26 PLAAT3 ARHGAP4 MICU1 ATP6V1D EGFL7 GLT8D2 PSMD4 GSDMB DLX2 MUTYH DCUN1D2 MMAB INPP5K
GSTM3 ZBTB44 CLTC RTN3 BCL9 TSPY2 EDIL3 OPLAH PIERCE1 HCFC2 SERTAD3 MFGE8 PLA2G2D MBOAT7 KLHL27 PLXNB3 SNN CTR9 FBXO42 CITED2 ODF2 TLR5 THEMIS2 ZNF778 KLK1
ST13 XYLT1 CEBPA ATP6V1E1 STUB1 BAMBI PFKFB3 CD101 SFTPA2 PPT1 PPP1R16B SPTBN5 ZNF324 KIF3A LAMC3 SEZ6L2 IRF2BP1 CRBN SULT4A1 PIGG MSRB1 MKLN1 NOCT DYNLT3 KHDC4
CKB NPHP4 ATP6V1B1 ATP1A3 SLC6A16 ZDHHC14 FECH ABCD1 AKR1A1 CTC1 SHARPIN KDELR1 ARMCX5-GPRASP2 RNF122 TAGLN PRAME DNAAF11 TENT5A ASCL3 CIRBP SLC17A7 P4HB OGFOD2 BCAS4 NFRKB
CRELD2 ARMCX3 GAGE8 COL21A1 PITPNA PNPLA3 RAB3B RHOT1 DHCR7 PCDH17 MALT1 TBX21 SLC35E2B BMPR2 ZBTB48 FOSB CSPP1 ANTXR1 NCOA1 GSTA1 SLC25A1 VPS45 SIGIRR PPM1D YIPF5
ATP7B C1QTNF3 MPV17L-BMERB1 CYP11A1 ZER1 RAB8B FMNL3 SULT1C4 METTL22 TTC13 WDTC1 PHKA2 NR4A3 FTSJ3 RLF JAM3 RNFT2 TMCO6 MPC1 ZNF222 REPS2 SS18L1 MAF PPP1R15A NEFH
PLPP6 PRAMEF13 PIGQ KATNA1 MYLIP ADIPOR1 IL11 TLN2 ZBTB40 DENND5B KCNH2 TENM3 AGTPBP1 CNNM2 PMM1 VRK3 ZKSCAN1 GPATCH1 SNTA1 ADAM11 DXO KIF1A CRISPLD2 PKD1 CST4
ARL8B ZNF79 MFAP1 HBP1 C4A ACOT8 PEX19 CSAD CHMP5 TLE3 PRKCZ SFSWAP TAF12 CBX4 TFRC HEXIM1 PLCG2 PDCD6 HTR3A ERCC1 NCK2 AKR7A3 COL1A1 OGA TBX3
UNC45A BCL3 FASTKD5 PDZD7 BRAF ZNF260 SLC31A1 SPATA6 SCCPDH ZNF761 RTL8C GLG1 HSPA2 RSRP1 PFKFB4 TCN2 LOC112694756 PCYOX1 OSBPL2 MBD1 VAMP1 RABL3 ALDH4A1 C2CD2L TCEAL2
PPP4C LMBR1L VCY1B PTOV1 CDK2AP2 CLDND1 CDKN2D IL11RA CEMIP CHST12 ZNF211 USP8 FBLN2 AGO1 CHSY1 ZNF212 POM121 SERINC1 KIF3C KATNB1 CTIF PPME1 STAT2 NEK11 MFAP2
RNFT1 MYO9A RETN SCGN ZNF76 GDAP2 CDH11 MFSD1 KIF1B LDHD NHERF1 ARHGAP33 MFF PRSS53 CST2 ALPG COX7A1 RANBP10 MLYCD ALX3 ATM BTG1 MOCS1 CACNA2D2 PMS2
APOA4 ZFAND3 MAP3K12 TRIM3 ZNF14 SPATA2 KCTD17 SHC2 CAND2 CARD9 ATG101 FAM131A BIN2 AMHR2 MMD DSTN ERCC4 ARHGEF3 PCSK1N PTPRT MEAF6 ZNF419 SEMA6D NFKBIL1 TTC3
INTS11 RAPGEF6 DZIP3 RAB11FIP3 UFD1 MACIR NPL NISCH TSPAN15 TRAPPC14 TMEM135 SNAPC2 TUFT1 LRRC36 TERF2IP BUD31 TRPS1 COPG1 SYN3 UNC13A TRAK2 PNPLA4 SHFL MMP24-AS1-EDEM2 AKTIP
TMEM74B ATP6AP2 SLC9A5 TESMIN MAPK8IP3 RASA4B NUP133 CUEDC1 SEC14L5 VWA5A ATP6V0E2 ATOSB OGDHL ITGAX DCTN1 LMCD1 BCL7B ATOX1 RGS10 VAMP3 TSGA10 BEAN1 KLF13 IFFO1 SSBP3
TLE6 ELMO2 TBPL1 SLC22A4 TSEN34 GM2A KTN1 PPP6R2 REEP1 MKNK1 ASRGL1 PSME1 ANKZF1 CCDC25 CNPY4 RGN WDR5B MUL1 KCTD2 CSDC2 UBE4B RPS6KB1 LRCH4 SLC12A7 AXIN1

Decreased expression (1000):
CCNA2, SLC35F2, DCK, BASP1, FOXM1, MAD2L1, KIF4A, CDC25B, CDC20, PLK1, KIF20A, UBE2C, CCNB2, ASPM, ADI1, MYC, CDK1, PCBD1, KIF11, HMGB2, STAP2, AURKB, KIF14, AURKA, DLGAP5,
C1QBP, KEAP1, TUBB6, ELOVL6, ZWINT, CDC45, BIRC5, LPGAT1, DDIT4, ISOC1, CDCA3, TTK, SPAG7, TMEM109, HMMR, NCAPH, NUP85, DEPDC1, TOP2A, STMN1, TCERG1, CCNB1, MICALL1, CENPA, CHEK1,
PFN1, MCM3, SUV39H1, HJURP, TLCD3A, SPC25, LMNB1, MYBL2, CDCA8, CKS1B, PCNA, TIMM9, CBR3, PGM1, ATF5, PBK, FBXO5, SQOR, NDC80, BLCAP, FABP5, SMAGP, SORBS3, RACGAP1, TRIP13,
KRT14, MKI67, TPX2, KIF23, S100A6, DEK, NEIL3, CDK4, TACC3, DCTD, DERA, DNAJC9, ANP32B, PSMB8, TP53, SYPL1, PIMREG, MORC3, CLN6, KIF15, GAR1, BID, PLP2, PRC1, GINS1,
CEP55, MSRA, NUSAP1, PSRC1, NFKBIA, NSMAF, H2AZ1, MCM5, TMPO, FEN1, INPP4B, CDCA4, POLA2, MGST2, SHCBP1, MRPL12, HOXA10, ERCC6L, HNRNPA2B1, CEBPD, FGFBP1, VBP1, KIF18B, FANCI, VRK1,
TROAP, PUF60, MAPK13, RAB25, MAK16, PDSS1, KIF18A, GINS2, SMNDC1, SCRN1, LBR, MCM7, HSPD1, MINDY1, NOP16, FXN, NMI, NUP54, GJB5, MZT2A, IRAK1, JADE2, OIP5, YEATS4, RRM2,
STAG2, PSMG1, XPO1, MZT2B, RPN1, CDKN3, ARHGEF5, ARHGDIB, ECT2, NEK2, GTSE1, TSEN2, TRMT11, WDR43, NAT10, HMGB1, HNRNPM, TEX10, TK1, MRPL58, YKT6, CDT1, FERMT1, KIFC1, EXOSC8,
STAT6, PPRC1, CHEK2, PUS1, RAN, CLPX, MELK, PMF1-BGLAP, ARHGAP11A, IL1A, SREK1, SNRPE, ESRP2, FOSL1, ALDH3A1, CENPN, SMC4, TSPAN4, CENPM, ITGAE, RFX7, SMPD4, MRPL15, SLC25A13, MCRS1,
FASN, HNRNPAB, SNRPA, DTYMK, PSMB10, KRT5, ABCE1, PTTG1, DBF4, NCAPG, PKP3, SOAT2, PCLAF, NME1, ACOD1, BORA, ELAC2, PSMB6, CKAP2, CTDNEP1, PLK4, SNRPA1, DNAJC5, PPP1R14B, ST6GALNAC2,
RAD51AP1, FIRRM, TM9SF3, TRMT5, ENOPH1, PARPBP, MRPL23, IMP4, MCM10, PSMC6, HNRNPH3, DNMT1, MRPS7, HMGN2, GSTO1, MMP14, NCAPD2, FHL2, AIMP2, CNDP2, CTPS2, HNRNPA3, SKA1, MBNL1, DDX39A,
NETO2, CTSL, SPRY2, SINHCAF, BANF1, PTPN9, HDGFL3, PSMD14, TIPIN, KRT13, MCM6, MAP4K4, NDUFB2, IVL, TDP1, S100A8, IL1RN, KRT6A, MRPL24, REEP5, NCAPG2, MLLT11, POMK, TMEM243, GTPBP8,
WDR74, MRPL3, HMGN1, LAD1, CENPU, HNRNPF, ANXA1, GEMIN4, AIMP1, SPINK5, GPR87, CCDC86, SRSF2, SPRR1A, CKS2, PMM2, DAZAP1, TEAD4, MRTO4, RYR1, BAZ1A, HMGA2, PLSCR1, INPP1, PGAM4,
CENPE, SENP6, PTGES3, SRSF3, NFKB1, EOGT, NUDT15, MRPS2, LOC102724594, EFHD2, PHF2, RFC3, CHAF1B, BARD1, LSM5, ZCCHC10, GNL3, MTPAP, GDF15, BRCA1, POLE2, WDR12, SYNE2, SESN1, CRTAP,
FLOT2, RBL1, HOXA10-HOXA9, DKC1, UCHL5, DUT, LSM6, ASF1B, FIS1, CDC25A, URGCP, H2AX, SPRR3, ABT1, TIMM13, SPDL1, SLC35D2, HDAC2, SYNCRIP, SPAG5, FJX1, CAPZA1, MCM9, SLC39A1, MSN,
TMX1, PUM3, IFRD2, AKAP8, ERH, GINS3, EPCAM, GPSM2, SNRPB, MST1R, ST20-MTHFS, MANEA, EVPL, APOBEC3C, ITPA, TFDP1, RCC1, DTL, SNRPG, ARPP19, MYO5C, VRK2, NUDT1, CRCT1, RBX1,
PTPN3, TIMELESS, CTCF, CASP3, REV1, PA2G4, PALB2, SGK1, SPRR1B, PPP4R1, BUB1, IGFBP6, CSE1L, TIMM23, ACOT2, UBQLN2, BATF, EIF6, PSMA3, HSPA8, ADH5, HOXA11, CLDN1, ANXA3, EMG1,
CNOT9, UCK2, RAB27A, MIS18A, CD320, NSD2, TRIM22, AHSA1, RAD23B, RAD51, ANP32E, NUCKS1, TMSB4X, DCAF17, TIMCC, EIF4E, NEK3, ERAP2, ZDHHC13, SP3, ST14, CENPF, POLK, IRX4, PCF11,
PLEKHJ1, KLK5, ANXA7, DHFR, GMNN, PLOD3, PRCC, PRDX4, HMGN4, NNT, RAB38, CDK6, AUNIP, SNX5, CDC123, ELP5, BMAL2, MRPL11, APOBEC3A_B, DDX56, MAPKAPK5, NPM3, MGMT, NOL8, LRRC41,
TRIP6, RAPGEFL1, TUBGCP3, SRSF7, CRYBG1, TMA16, TMEM267, YARS2, GTPBP6, CDX1, PHF11, SUCLG2, CCND1, METTL1, MAPKAPK3, SRMS, HACD3, BDH1, PSMA4, MAPK1IP1L, RGS20, ZMYND11, PTMA, DARS1, CBX5,
MRPL9, HSPE1, PRMT3, HNRNPK, KRT15, PAICS, COL17A1, ELOF1, PFAS, WEE1, NIT2, NDUFAF4, IARS1, CYCS, GART, YME1L1, ARMCX5, SLC27A3, GPN1, TLK1, STK26, THUMPD2, TXNDC9, EIF5, HIPK3,
POGK, MTHFD1, ANAPC1, INAVA, TPBG, DNM1L, SEPHS1, SMARCB1, PPP2R2A, MPZL2, OVOL2, SMYD2, MRPS16, LOC128966597, UQCR10, PTBP1, BCHE, FAM216A, PTPN20, BRIX1, CTAGE8, RRP7A, IFI16, CSRP3, HSPB1,
SRP9, SIAH2, ANP32A, CMAS, CBFB, PDGFA, IGFBP7, PYGL, NDC1, TMPRSS11E, DPH2, RBMX, LRFN4, MMADHC, DNAAF5, ATIC, RAB33B, GADD45GIP1, HNRNPD, SLC5A6, DDB2, STX17, CCNF, KANK1, DNAJC2,
MRPL35, NRIP1, COX6A2, CYREN, FBXO7, RNPEP, APOLD1, COA3, TARBP2, TSKU, ARHGDIA, HMGA1, CUL1, AK6, YAF2, DSG2, TNNI2, POLE3, MYH6, CDC25C, TP53I3, SLC25A2, PLEK2, VANGL1, IFITM3,
HNRNPDL, MRPL19, MYH2, RPS6KA4, REEP4, PRPF38B, TYMS, B4GAT1, BNC1, BYSL, CLDN7, RRAS2, TACC2, MDFI, XIAP, IL4R, GSAP, TRA2B, HRAS, UPP1, PROSER1, RFWD3, ARTN, TMOD3, DDX28,
S100A2, LARP7, DPP3, POLR3E, RRM1, NT5E, COL4A1, SHMT2, CCT3, TCOF1, CCT8, TMED1, VAV3, TMSB15C, TCHH, KCTD9, CCDC59, MACROH2A2, NOC3L, WDR18, ZNF274, DHRS7, CCND2, SNRPF, PES1,
ACOT9, UGT2B10, COX10, DSG3, VWF, TLR3, ADORA2B, CBR1, COL4A6, CCT7, HINT1, CNBP, FUT3, GOLT1B, SERPINB13, CBX3, GMFB, ANXA8L1, FXYD5, GNA15, RBM10, MCMBP, CALML5, OXCT1, UMPS,
SPARCL1, GGCT, MMRN1, PGAM2, SSB, PAGR1, WDHD1, TRIB3, ADGRA3, PSMC1, BCAP29, MTX2, ADCY8, TWF1, RPIA, USP1, RBM39, SRC, RCN1, IRF2, PRR15L, ORC6, TBC1D2, FOXE1, PUDP,
NUP205, C1GALT1C1, ATAD2, LRIG1, NCS1, AVEN, SLURP1, HOXA1, MATR3, CISD1, METTL4, HMGB3, VDAC1, NIP7, CCT5, CHAF1A, POLR2D, MARCHF7, MYL2, PPP1R8, SEPTIN9, NDUFS3, TAF15, PTER, PPIB,
MRM1, GABPA, MYO19, AEN, PRKX, RPL39L, CSTA, WDR77, CAPN15, KAT5, SRSF4, CCT6A, TOP2B, CCT4, CBLL1, LSM2, RBM14-RBM4, ESRP1, LSM3, CCDC91, BLOC1S1, DUOX1, MRPS35, UBE2D3, TFAM,
ZNF282, SLC7A5, TOMM6, ITGB5, SLC3A2, KRT6B, NXT1, CUTC, GLOD4, CCNC, CTPS1, RAB27B, PAXIP1, VPREB3, HADH, TGFBR2, ERAL1, POLD1, ATRIP, AKR1D1, TRDN, GABPB1, DSC3, HERC6, ACTN1,
REXO4, TRAF4, COL4A5, CD44, WDR82, ALG5, IFNGR2, DDX54, RBMS1, TSPAN14, SH2D4A, MED28, SLC39A4, DNA2, TGM1, ZHX2, KLK10, FAM111A, SERPINB2, BCLAF1, RPP30, MAGOHB, SMAD3, IDE, HAT1,
PRMT5, SFXN1, GSTT1, SELENOT, BUB3, SULT1E1, KBTBD2, SERPINH1, MYL11, MYH7, TNNT3, MPDU1, CDK2AP1, HAUS7, SMN2, ANAPC10, TRMO, HOXA2, UBE2V2, ENG, RHBDF2, DNAJB14, ADAMTS3, PTBP3, PRR11,
NUP153, PRPF19, PROCR, SF3B3, ASAP2, TASOR, MRPS34, RHCG, HLF, ARHGAP15, DLK2, MRPL46, DCPS, THAP10, DONSON, UXT, CHTOP, NSMCE4A, CD58, ZC3H4, TMEM33, MYL1, LPAR2, ATAD2B, PARP2,
TUBGCP4, PSMA1, CEBPG, GJB3, HNRNPR, SPRR2B, NEMP1, SPCS3, ECPAS, S100A11, SOX15, ANKRD2, LANCL2, MAP3K20, NCKAP1, MTG1, UGP2, PUS7, BUB1B-PAK6, RANGRF, RAD54B, CETN3, MAT2B, DENND2D, KIF22,
SPPL2A, SET, KLF5, SMYD5, RIOX1, SVIL, ARFGAP2, VAMP8, EMC6, YJU2, HOMER3, CENPQ, MCTP2, KLHL2, AQP3, SMC5, GPD2, PRMT1, NHP2, RAB11FIP2, LSM7, LAMB1, TMPRSS11D, DSN1, ERO1A,
USP3, CUL5, TNIP3, CCL19, PMS1, MYF6, CSK, AGPAT3, TJP2, PRPS2, NME2, FADD, RAB35, SMPX, PAK1IP1, BUB1B, C2CD2, CDC6, TPM3, NOAZFP, FXYD3, PTPRZ1, PHC2, PADI3, PTK6,
RMI1, FUS, INTS14, E2F8, HSPA14, ZWILCH, PPP3CC, TP63, FASTKD2, EPHA2, SLC37A1, GGH, APIP, NUP37, VPREB1, PHOSPHO2-KLHL23, RPL35, CAB39, MTHFD2L, NDUFA13, CDC42SE1, MCTS1, DCTPP1, BAG3, G3BP1,
DEAF1, XPO4, SNRNP40, COQ2, NUP42, DUOX2, CTDSP1, SCAF8, EWSR1, FBXO40, LY6D, RIOX2, CUL4A, ETS2, CENPI, ELOVL1, HOXA5, CAAP1, UBE2E1, TTC19, SSBP1, PPIP5K2, CLCA2, HELLS, MOK,
TGIF1, CAND1, KLHL41, THOC7, TNNT2, RRS1, GDI2, LAMP5, SPTLC1, HAUS4, NOP14, MPRIP, RAI1, GTF3A, UFC1, FKBP11, SLTM, FPGS, PTPN13, RNF6, ERLIN1, MRPL39, F8A2, SH3TC1, EREG,
CNTRL, HOXA7, TCEAL1, LYZ, CMTM6, SLC7A1, COL4A2, PUM2, MLH3, CAPN2, PPIF, TGFBRAP1, MYOT, MTMR1, BAZ2B, ZBTB38, SEH1L, RIN2, STYK1, SMARCA4, CA3, RPP38, TSPAN6, SLC25A15, TMED5
